# BRD-A45498368_WYE-125132_HS578T_3_h_10_um

Organism: Homo sapiens
Source: Harmonizome dataset LINCS L1000 CMAP Signatures of Differentially Expressed Genes for Small Molecules
Set type: small molecule perturbation
Association: gene-small molecule associations by differential expression of gene following small molecule perturbation
Measurement: gene expression by L1000 assay

Increased expression (48):
- 1060P11.3
- ARL4C (ARF like GTPase 4C)
- ATF4 (activating transcription factor 4)
- CBLB (Cbl proto-oncogene B)
- CCNG2 (cyclin G2)
- CDKN1A (cyclin dependent kinase inhibitor 1A)
- CDKN1C (cyclin dependent kinase inhibitor 1C)
- CITED2 (Cbp/p300 interacting transactivator with ED-rich tail 2)
- CTSE (cathepsin E)
- DAPK1 (death associated protein kinase 1)
- DNAJB2 (DnaJ heat shock protein family (Hsp40) member B2)
- DUSP6 (dual specificity phosphatase 6)
- EGR1 (early growth response 1)
- EIF5 (eukaryotic translation initiation factor 5)
- FAM13A (family with sequence similarity 13 member A)
- FGFR4 (fibroblast growth factor receptor 4)
- FNDC3B (fibronectin type III domain containing 3B)
- GADD45A (growth arrest and DNA damage inducible alpha)
- GADD45B (growth arrest and DNA damage inducible beta)
- H2AC6 (H2A clustered histone 6)
- HLA-E (major histocompatibility complex, class I, E)
- HMOX1 (heme oxygenase 1)
- IER3 (immediate early response 3)
- IGF2BP3 (insulin like growth factor 2 mRNA binding protein 3)
- IKZF1 (IKAROS family zinc finger 1)
- JUN (Jun proto-oncogene, AP-1 transcription factor subunit)
- KLF6 (KLF transcription factor 6)
- KLHL21 (kelch like family member 21)
- MYC (MYC proto-oncogene, bHLH transcription factor)
- NPC1 (NPC intracellular cholesterol transporter 1)
- ORC1 (origin recognition complex subunit 1)
- PAN2 (poly(A) specific ribonuclease subunit PAN2)
- PDGFC (platelet derived growth factor C)
- PF4 (platelet factor 4)
- PMAIP1 (phorbol-12-myristate-13-acetate-induced protein 1)
- PNRC1 (proline rich nuclear receptor coactivator 1)
- RIOK3 (RIO kinase 3)
- SLC39A14 (solute carrier family 39 member 14)
- SNHG32 (small nucleolar RNA host gene 32)
- SOX4 (SRY-box transcription factor 4)
- SPRED2 (sprouty related EVH1 domain containing 2)
- STX1A (syntaxin 1A)
- TCF7L2 (transcription factor 7 like 2)
- TFF3 (trefoil factor 3)
- TFPI (tissue factor pathway inhibitor)
- TNFAIP6 (TNF alpha induced protein 6)
- TRAK2 (trafficking kinesin protein 2)
- TXNIP (thioredoxin interacting protein)

Decreased expression (58):
- KRT13 (keratin 13)
- MMP9 (matrix metallopeptidase 9)
- RGCC (regulator of cell cycle)
- MGP (matrix Gla protein)
- PPIC (peptidylprolyl isomerase C)
- KRT19 (keratin 19)
- SPRR2B (small proline rich protein 2B)
- INSIG1 (insulin induced gene 1)
- ACTN1 (actinin alpha 1)
- SELL (selectin L)
- SPRR3 (small proline rich protein 3)
- MAGEA6 (MAGE family member A6)
- S100A9 (S100 calcium binding protein A9)
- C3 (complement C3)
- AP1S1 (adaptor related protein complex 1 subunit sigma 1)
- CADM1 (cell adhesion molecule 1)
- CDC25A (cell division cycle 25A)
- IFI27 (interferon alpha inducible protein 27)
- UPK1B (uroplakin 1B)
- SPRR1A (small proline rich protein 1A)
- SERPINB3 (serpin family B member 3)
- S100A10 (S100 calcium binding protein A10)
- S100A7 (S100 calcium binding protein A7)
- PCP4 (Purkinje cell protein 4)
- PRKCH (protein kinase C eta)
- LBR (lamin B receptor)
- ARHGDIB (Rho GDP dissociation inhibitor beta)
- ALDH3A1 (aldehyde dehydrogenase 3 family member A1)
- SPP1 (secreted phosphoprotein 1)
- PI3 (peptidase inhibitor 3)
- MAGEA3 (MAGE family member A3)
- DDIT4 (DNA damage inducible transcript 4)
- LCN2 (lipocalin 2)
- FUCA1 (alpha-L-fucosidase 1)
- ALDH1A2 (aldehyde dehydrogenase 1 family member A2)
- TACSTD2 (tumor associated calcium signal transducer 2)
- RRS1 (regulator of ribosome synthesis 1)
- FABP5 (fatty acid binding protein 5)
- PEBP1 (phosphatidylethanolamine binding protein 1)
- KRT4 (keratin 4)
- ATP6V1D (ATPase H+ transporting V1 subunit D)
- IL1RN (interleukin 1 receptor antagonist)
- SQLE (squalene epoxidase)
- ACAT1 (acetyl-CoA acetyltransferase 1)
- S100A8 (S100 calcium binding protein A8)
- HSPA1A (heat shock protein family A (Hsp70) member 1A)
- GCLM (glutamate-cysteine ligase modifier subunit)
- CDK5R1 (cyclin dependent kinase 5 regulatory subunit 1)
- MXRA7 (matrix remodeling associated 7)
- GPNMB (glycoprotein nmb)
- RANBP1 (RAN binding protein 1)
- LY6D (lymphocyte antigen 6 family member D)
- ARHGAP29 (Rho GTPase activating protein 29)
- DPYSL3 (dihydropyrimidinase like 3)
- S100A11 (S100 calcium binding protein A11)
- SERPINB2 (serpin family B member 2)
- PCCB (propionyl-CoA carboxylase subunit beta)
- MRPL40 (mitochondrial ribosomal protein L40)
